Gene list: PIP4K2A
Species: Homo sapiens
Database: Harmonizome dataset LINCS L1000 CMAP CRISPR Knockout Consensus Signatures
Description: phosphatidylinositol-5-phosphate 4-kinase, type II, alpha. Phosphatidylinositol-5,4-bisphosphate, the precursor to second messengers of the phosphoinositide signal transduction pathways, is thought to be involved in the regulation of secretion, cell proliferation, differentiation, and motility. The protein encoded by this gene is one of a family of enzymes capable of catalyzing the phosphorylation of phosphatidylinositol-5-phosphate on the fourth hydroxyl of the myo-inositol ring to form phosphatidylinositol-5,4-bisphosphate. The amino acid sequence of this enzyme does not show homology to other kinases, but the recombinant protein does exhibit kinase activity. This gene is a member of the phosphatidylinositol-5-phosphate 4-kinase family. [provided by RefSeq, Jul 2008] (NCBI Entrez Gene Database, 5305)
Link: https://ncbi.nlm.nih.gov/gene/5305
Set type: gene perturbation
Association: gene-gene associations by differential expression of gene A following perturbation of gene B
Measurement: gene expression by L1000 assay

Increased expression (249):
MAP7, PHACTR2, CADM1, TXNDC9, SLC38A1, TRPS1, SLC25A13, TPD52L1, CPVL, GSTA1, CST3, DNAJA3, ENPP1, CPE, CLU, SDC2, PDGFC, KRAS, TMEM158, NBPF10, NOTCH2, PCP4, ALB, NOTCH2NLA, PLOD2,
GREM1, CXCL14, FRY, LRIG1, DHRS2, MIR22HG, XIC, ACKR3, SERPINB8, IDO1, NIT1, PAX6, CHI3L1, MICAL2, MTCL1, COL4A5, TPBG, SLC35A3, COBLL1, SCG5, PPM1H, GSTM3, SCARB2, GLIPR1, CLGN,
ZIC1, KLF9, GLUD1, ABAT, APLP2, REV1, GALNT3, RNPS1, GPR37, GALNT7, HMGN3, TDO2, CXCL11, CHN2, STK26, GRIA2, SH3BGRL, DCPH1, FZD6, TRMT11, APOB, TSPAN13, NIBAN1, MYB, VTCN1,
PRDX2, HSD17B6, SORT1, FAM13B, BASP1, ABCB1, VCAM1, RNASE1, FHL1, IFI6, SC5D, LRRC17, RHOBTB3, KRT23, FUT8, IKZF1, SLC2A10, INPP5A, TBC1D9, KANK1, CREB1, RNF115, SERPINI1, MANSC1, GLUD2,
KAT2B, CXCL10, PIK3R1, LIPT1, SSX2IP, GUCY1A1, ENPP4, TPSAB1, PTGER4, TSPYL5, H2BC5, LRP2, RNF6, TMED5, NACC2, FUCA1, IRS1, YTHDF1, DNAJC3, ZBTB18, HDDC2, TNC, GCA, RNFT1, FBXL5,
APOA1, CPB1, MT1M, DLG1, SLC19A2, DEPTOR, CXCL9, NOVA1, REG3A, RC3H2, GYG1, INTS6, USP6NL, SLC30A1, UGT2A3, AKR1C3, FGF13, UGT2B28, LOX, DACH1, PTER, CRP, HAUS3, CPD, LCMT2,
ADCY9, ALCAM, ZNF652, TIMM9, CASP2, GOLGA8A, ESR1, SLC35D1, MAN2A1, EPB41L4B, SERPINA7, BAZ2B, LYZ, CCL15, APOC3, CYP2C8, ELAPOR1, TASOR2, IRF9, TSPYL1, CDS1, CCL2, TULP4, GPI, PLA2G2A,
ADGRL2, LUC7L3, SLCO4A1, EPAS1, PER3, SMPDL3A, OSMR, TENT5A, ACSL1, MAPK1, HNMT, SLC2A2, CTSK, MAP3K5, PPP3CB, COMMD8, PENK, TMEM260, MICU2, FNDC3A, RASGRP1, CDK17, PAWR, ANKRD49, TSPYL4,
SLC27A2, CFB, AUTS2, FBN2, MGAT4A, ANKRD12, GPR88, SUCO, TMEM106B, PEX3, GOLIM4, PDZK1, GBA1LP, POLR2D, SLC25A24, DYNLT1, QKI, PTP4A1, HHEX, NR1D2, ADGRA3, TARDBP, CREBZF, NEMP1, YAP1,
H2BC12, GCH1, MN1, SCUBE2, BBX, EFR3A, THBD, GPC4, C4BPB, RIT1, H2AC8, PAH, RABGAP1L, SESN1, GBP1, CPA3, MARCHF6, IFIT1, SELENOP, ZSCAN16, RERE, UBP1, MAP4K3, CCL8

Decreased expression (248):
KRT14, ACTA2, PCNA, IGFBP2, RPS4Y1, POU2AF1, GSTP1, FCGBP, CLEC11A, IGLL1, ABCG2, MUC5B, SPARC, KRT15, MAGEA3, MZB1, BAMBI, MAL, INAVA, AKAP12, LAMB1, S100A7, MME, ETHE1, AHCY,
TUBB2A, ELF3, KLF6, GPX1, DIPK1A, RAMP1, CDH1, FERMT1, SCNN1A, FSCN1, MBOAT7, KRT5, HSP90B2P, RARRES1, ITM2C, JPT1, KLK10, MTUS1, GYPC, ALDH3B1, TSPAN8, SLPI, TFRC, OXA1L, MIA,
SKIC8, MCAM, SNCA, SLC25A6, METRN, DEPP1, RPL14, PAMR1, FXYD5, ID3, MSMB, RHCG, A2M, MXRA5, RGCC, HLA-DQA1, SERPINB9, HSD11B2, HSPA8, PUF60, BGN, LY6D, FABP5, RAI14, THBS2,
CD248, UQCRC2, PLIN3, TXN, HOPX, IGFBP6, SRPX, CA12, LAMP3, NELL2, CRK, COG7, ITM2A, ZNF185, CHST11, HSPB1, DEFB1, CD99, NID1, ANGPT2, EFNA1, CTDSPL, TNFRSF17, TMEM176A, LAMB3,
CAMK2N1, AEBP1, HMGA1, IFI16, HEATR1, TBX2, LGALS4, KLK11, EIF3F, EIF3K, EFNA5, GNPTAB, SPON2, AHCYL2, GRB7, LHFPL6, NID2, GABRP, JCHAIN, NPM3, RFTN1, SERPINB6, GAS6, SLC2A3, FRZB,
CLDN7, LGALS9, NR0B1, TMEM230, AQP3, OSBPL3, NPDC1, SIGIRR, CREB3L1, FBLN2, TP53I3, ACP5, SORBS3, IGBP1, MAP4, COCH, MGP, YBX3, UCHL1, DDR2, HLA-DQB2, KDSR, RAB25, DHRS3, ADA,
H1-10, IRS2, PDGFRA, TMEM176B, PTGES, LAMA4, SERPINB5, FAR2, DDX3Y, CEACAM7, CSNK1E, RPS9, RIPK4, RPS14P3, TSPO, RCBTB2, DPH5, BPHL, IMPDH2, ETFB, SERPINB3, TOMM20, ABCG1, TRIM28, EIF1AY,
NPEPL1, LETMD1, PLGRKT, SRGN, NCK1, MYH10, NDN, DNTT, IL2RG, MUC4, CEMIP, CALML3, CLEC2B, LSM5, TRIP10, TCTA, POPDC3, BATF3, ADORA2B, CLDN10, MVP, PLLP, PRPH, SLC18A1, ENG,
KRT6B, ZW10, CSTA, AOC1, CYP4B1, MUC5AC, UBE2S, EEF1D, SRC, NAP1L1, LAX1, IL10RB, SLC1A5, MSLN, NDRG1, CIAO3, EPRS1, TSPAN7, ESRRA, VCP, MALL, NES, COL6A1, ISLR, CCN2,
FKBP11, PDGFRB, NOP53, PTCH1, TBC1D4, OPN3, ATF4, PEBP1, PLK1, PPFIBP2, PRSS12, TCTN2, FDXR, PODXL, GMFG, ARSL, KRT81, TESC, SOX10, DDAH2, JAG2, FCGRT, FXYD2
